Set: Integrator Subunit 12 Synthesis GSE80386 1
Species: Homo sapiens
Database: Enrichr library RNAseq Automatic GEO Signatures Human
Study: GSE80386
Set type: genes differentially expressed between conditions of a GEO RNA-seq study

Up-regulated or higher (250):
FAM13A, DPP10, LAP3, ZFP36L2, MX1, NFE2L3, CTNNA3, RBMS2, CARNMT1, ISG15, MUC1, DUOX2, RBM47, IFIT3, KLK6, NFKBIA, NBEAL2, ZNF267, PHACTR4, NME8, PATL1, RIN2, SP100, HLA-B, SLFN12,
GPD2, PSMA6, SMTNL1, STK38L, COL8A1, POLR3H, HLA-A, PARP12, IRF9, SP110, MAML2, RRAD, LPAR6, TACSTD2, AC234582.1, HCAR2, GBP3, SUSD4, PHF11, DHX58, TRIM14, IL17RE, HROB, IL36G, BATF2,
BST2, LGALS3BP, NDFIP2, GAS1, RP11-686D22.7, XAF1, RTP4, LTB4R2, CFLAR, TNFAIP3, OVOL1, PRKD2, CA2, LMO2, NFASC, TTLL11, STAT1, CASP1, IFI27, HSPA6, DNAJA1, STS, PLEKHH1, ZHX1, CUTC,
MAIP1, ARL14, HELZ2, RFX5, TMEM229B, FAT2, XXBAC-BPG181B23.6, ZNF710, ADGRF1, HLA-C, DDX60, SIDT1, ADAR, APOL1, BTN3A2, GPR141, RNF114, ASB13, TGIF2, TRIM5, ZNFX1, GBP2, PLSCR1, TTC23, SAMD9,
CD74, RP1-34B20.21, NAA25, NIPAL3, PPIF, SAMD9L, DNMBP, TFAP2A, HCAR3, KRT23, PTCD3, OAS1, SP140L, SLC2A12, ANKUB1, CIMAP1B, MYD88, SHFL, PARP14, TMEM109, IFI44, SLC16A2, PDE7A, PLAAT4, TRANK1,
TCF4, CTD-2521M24.13, SAA2, IPPK, RFC3, AIM2, FGFBP1, IFITM1, H2BC11, STX12, H2AC19, FAM234B, EIF2AK2, TFAP4, LTB4R, GRAMD1C, ZMYND8, TGFB3, SLC10A6, GBP1, RP11-820K3.2, CCL5, PML, TRIM38, RNF43,
SAMHD1, LRRK2, STARD5, TRIM69, MX2, TRIM6, IFIT5, SLC15A3, GJA5, KRTAP2-3, PLAAT2, IFIT1, CH25H, LGALS9, BIRC3, OAS3, TAF4B, PSMB8, H2BC21, EPSTI1, PLA2G4E, FKBP5, GSDMC, PATL2, OAS2,
FRK, TM4SF1, PARP9, DDX60L, SYNE2, TATDN2, IRAK3, IL22RA1, PSME1, SLCO3A1, STOML1, RNF144A, PTPN13, INO80C, DTX3L, CFH, PARP10, B2M, PRRG4, IFI44L, IFITM3, TNFSF10, IRF7, SHISA5, CYP2J2,
C1R, LYPD6, ADGRL3, ANO7L1, CENPP, RPIA, HERC6, ACE2, DTX4, TTC22, POLQ, KYNU, RSAD2, SH3TC2, SSH1, CTSO, IKZF2, UBE2L6, CP, N4BP1, LY6E, SLC25A28, OASL, RIGI, TMEM154,
C3, SAA1, TRIM22, GBP1P1, GBP6, PDZK1IP1, C1S, JPH2, NEURL3, IFI6, MFSD2A, TYMP, HSH2D, DRG1, NUAK2, ABAT, STEAP4, EFNB2, PSTPIP2, HAS3, SACK1C, CFB, REC8, SORBS2, XDH

Down-regulated or lower (250):
MORF4L1, HTATIP2, TPP1, DACT1, MAP1B, ANKRD12, VEGFB, KRT10-AS1, CISD2, EIF1B, HSPA5, PNRC2, PSAT1, NPDC1, CREBL2, MMGT1, RTL8A, LIFR, DSEL, GOLT1B, PPP1R11, ATF6B, RAB27A, CALU, PEPD,
DDX3X, RAB13, MROH1, ATP2B1, MTURN, SIGIRR, TMEM234, ITGB5, TRPA1, MSC, LINC00674, FLCN, C2orf76, CERK, BRI3, DNAJC21, CDH13, DYSF, EHBP1L1, UBE4B, HIPK2, RCN2, ITPKA, ZXDB, ITGB1,
LZTFL1, KCMF1, RFLNB, FITM2, PTPRD, PSMA7, SIK2, IL18R1, ARB2A, BCL10, SGCE, RO60, PCNP, AGAP1, PCDHAC1, PREPL, BMP2K, TNFRSF10D, PMM1, PCDHGB5, OSBPL8, ZNF664, RAB2A, CIZ1, TRMT112,
TMX2P1, CMTM4, VASP, TXNDC5, SCAI, RBM4, NECAB1, ESYT1, SPOPL, RPS6KA3, CTNS, EFR3A, OST4, TBC1D7, C12orf57, TMEM120A, FLYWCH1, RP11-113D6.10, VIP, CDH4, CCNJL, SAFB2, OSCAR, RALY, CCSER2,
TMC6, PCDHGA11, HSDL1, KIF26B, EDIL3, TNFRSF10B, RAP1B, SLIT3, CSDE1, HBS1L, FBXO2, FEZ1, SLC25A51, SPCS3, OGG1, SGTB, IFNWP19, RAB21, HOMER2, SNX15, CAMK2N2, CYSTM1, CEP70, HMGN1, PCDHGB4,
VAC14, HSPBAP1, RSU1, BCL2, APOBEC3C, EIF3L, SIRAL1, KIF5B, PRR13, PRRC1, SBNO1, LUC7L2, CERT1, STAM, CSNK2A1, SCG5, LRRFIP1, PLPP5, SLC20A1, APH1B, FUBP3, MAN2A1, TCEAL3, OTUD3, RNF20,
WIPI1, TULP3, SPRING1, FTL, MOSPD1, STK39, VPS26A, ENTPD4, HS2ST1, ARHGAP12, STX3, TIMP4, ERICH2, SYNE3, NDUFAF8, ST13, MAP1S, ZMAT3, DIXDC1, SLC36A1, ASB1, SOS2, ENOPH1, FAM168B, RPLP0,
TCEAL4, HLCS, SNAPC2, VAT1, ANXA3, NR1D2, ZNF217, CSGALNACT2, RWDD2A, CDK2AP2, SMIM7, DYRK3, AAK1, ALOX5AP, NIBAN1, HS1BP3, RHOQ, PTX3, RSL24D1, TRAPPC12, P4HA2, CLSTN1, EDA2R, BAIAP2L1, ARVCF,
TM6SF1, DBT, SMIM29, CLCC1, BTBD7, PABPC1L, ETV5, JOSD1, MSRA, SLC9D1, CHMP3, CLN8, CD63, ADCY1, NCOA3, CDC42SE2, PARVA, THBS3, STK26, FBXL9P, CLIC4, RNF130, HPS1, PDZD8, FAM27E3,
BEND7, SYNE1, ORAI2, BTBD6, AMDHD2, TATDN2P2, SV2B, LPIN2, PCDHGA7, PCDHAC2, LRRC37A16P, TMEM181, POLH, PNMA1, PPP1R18, ELK1, NRAS, GNPDA1, FARP1, OSTC, BAX, PFN2, CBX1, KRAS, SMAD2
